# CPC006 SW948 6H-as605240-10.0

Organism: Homo sapiens
Source: Enrichr library LINCS L1000 Chem Pert
Set type: genes differentially expressed after treatment with a drug or compound
Resource: https://clue.io/

Up-regulated or higher (69):
ABHD2, ADGRG1, AICDA, AKAP13, AKR1C3, ALDH6A1, ANAPC5, AP3S2, APMAP, APOOL, ARAP2, ASGR2, ATP6V0E1, B4GALT1, BLNK, BLOC1S1, C2orf68, C2orf72, CACTIN, CALM1, CCDC25, CCR3, CD47, CD7, CDC14B,
CDC42EP1, CGA, CHD3, COCH, COQ8A, CRYZ, CTTN, DDB2, DSP, DYNC1LI2, EBP, EHD2, ELK1, ELK4, ENPP1, EPS15, ETF1, GABRP, GLRX, HDC, HESX1, HLA-DRA, IDH2, IFNGR1, INPP5B,
LMF2, MBNL2, NOX4, NR1H2, PAX8, POLG2, PTK2B, REX1BD, RFPL2, RFX1, SKIC2, TMCO1, TPI1, TRAPPC3, TWF2, VIPAS39, XBP1, XK, ZKSCAN5

Down-regulated or lower (47):
- ABHD4 (abhydrolase domain containing 4, N-acyl phospholipase B)
- ACSBG1 (acyl-CoA synthetase bubblegum family member 1)
- ALX3 (ALX homeobox 3)
- AMACR (alpha-methylacyl-CoA racemase)
- AQP1 (aquaporin 1 (Colton blood group))
- ATG3 (autophagy related 3)
- ATP2C1 (ATPase secretory pathway Ca2+ transporting 1)
- BCL7A (BAF chromatin remodeling complex subunit BCL7A)
- BHLHE40 (basic helix-loop-helix family member e40)
- CA4 (carbonic anhydrase 4)
- CACNB1 (calcium voltage-gated channel auxiliary subunit beta 1)
- CAPG (capping actin protein, gelsolin like)
- CARMIL1 (capping protein regulator and myosin 1 linker 1)
- CCR9 (C-C motif chemokine receptor 9)
- CDC40 (cell division cycle 40)
- CEP85 (centrosomal protein 85)
- CERS6 (ceramide synthase 6)
- CHMP6 (charged multivesicular body protein 6)
- CYP2A7 (cytochrome P450 family 2 subfamily A member 7)
- DDIT4 (DNA damage inducible transcript 4)
- DPP6 (dipeptidyl peptidase like 6)
- DSCC1 (DNA replication and sister chromatid cohesion 1)
- EIF2B3 (eukaryotic translation initiation factor 2B subunit gamma)
- ENDOU (endonuclease, poly(U) specific)
- FAM149B1 (family with sequence similarity 149 member B1)
- FAM153A (family with sequence similarity 153 member A)
- FBXO9 (F-box protein 9)
- GABRQ (gamma-aminobutyric acid type A receptor subunit theta)
- GARRE1 (granule associated Rac and RHOG effector 1)
- GZMM (granzyme M)
- HCN2 (hyperpolarization activated cyclic nucleotide gated potassium and sodium channel 2)
- HDAC6 (histone deacetylase 6)
- IMPG1 (interphotoreceptor matrix proteoglycan 1)
- LINC01565 (long independently transcribed non-coding RNA 1565)
- NALF1 (NALCN channel auxiliary factor 1)
- NIPSNAP1 (nipsnap homolog 1)
- NRAS (NRAS proto-oncogene, GTPase)
- PSMD10 (proteasome 26S subunit, non-ATPase 10)
- RUVBL1 (RuvB like AAA ATPase 1)
- SH3BP5 (SH3 domain binding protein 5)
- SMNDC1 (survival motor neuron domain containing 1)
- TP53 (tumor protein p53)
- URI1 (URI1 prefoldin like chaperone)
- ZNF79 (zinc finger protein 79)
- ZNHIT2 (zinc finger HIT-type containing 2)
- ZNHIT3 (zinc finger HIT-type containing 3)
- ZSCAN12 (zinc finger and SCAN domain containing 12)
